# Cell-essential genes in MOLM-13

Organism: Homo sapiens
Source: BioGRID ORCS
Library: Human Improved Genome-wide Knockout CRISPR Library (CRISPRn, knockout, Cas9)
Format: Pool, negative selection
Genes scored: 18009
Analysis: MaGeCK
Hit criterion: Score.2 (FDR) < 0.2
Study: Tzelepis K (2016), PMID 27760321

Depleted genes were identified at a cutoff of FDR 20% (FDR < 0.2).

Hits (1359):
PPP1R8, NIP7, CRCP, SF3B5, SNRPD1, CCND3, SDHC, LSM4, EEF2, RPL13, RUVBL2, MCM2, LRR1, CDC27, NAA50, ELOB, ARFRP1, SEC13, EIF4A3, MCM7, UTP20, RPL27A, UBE2M, SNRNP25, ELP1,
RPS9, RANGAP1, NAA20, SNAPC4, PPAT, PSMD3, PSMG4, RPS20, RAB5C, RPS6, DNAJC9, ERCC3, CENPM, SNRPD3, RRM1, TINF2, THG1L, RNF20, BUD31, PRPF38B, SF1, PSMA7, NARS1, ATP5F1A, LCE2A,
TCF12, MED27, PSMC4, DDX20, DCLRE1B, GNB1L, TRMT112, DTL, POP5, CDC37, RBM14, PPIL1, MCM6, QARS1, SAE1, COPB2, DHDDS, TPT1, ELL, MDM4, RPL8, RPL23, KAT8, ARPC4, YRDC,
PTPMT1, CDK6, INTS15, RPL13A, UBL5, WDR77, ATP6V0D1, PIM1, ARL2, RPL28, NELFCD, H2AC6, CDC73, EIF3L, PFDN6, H2AC12, TFRC, CCT7, OIP5, CDC16, RAE1, RABGGTB, BUD23, SNU13, PABPC1,
GINS4, PCYT1A, CTR9, SYMPK, STAG2, DNLZ, PRPF8, PPIL2, NUP98, CDC20, TUBB, RAD51C, RPL36, H2AC15, PRELID3B, DHODH, IMP3, PLK1, ESPL1, GTPBP4, EIF4G2, RNASEH2A, EIF3F, UBE3D, RACK1,
RPF2, LUC7L3, ACSL4, NUP85, POLR2H, RPL18, NUDCD3, GTF3C2, PPWD1, NPLOC4, COASY, POLD3, CDK1, DUT, HAUS4, LIAS, MVK, RPS6KA1, NOP2, SRSF7, GART, PNO1, PPAN, ATP5MG, POLR3A,
WDR18, RMP24, SOD1, GTF2B, POLR3C, CNOT3, GTF3C5, MRPS10, SRSF1, CIAO2B, CLP1, MBTPS1, NCBP2, CSNK1A1, GTF3C4, PREB, MED11, RPLP0, DNMT1, RCC1, NIFK, CPSF1, POLR2F, H2AC14, WDR43,
TTC4, TAFAZZIN, GMPPB, TYMS, BCL2, GRWD1, SBDS, ZNF407, CHEK1, RPS7, PPA1, PRIM1, CCT4, SRBD1, FBXW7, EIF6, H4C11, RRP12, GAPDH, UBE2I, DDX55, TPX2, CLTC, XRCC5, RBMX,
NDUFB9, NAT10, POLR1C, SLC7A5, MAD2L2, MED25, COPS6, SSRP1, BCS1L, PRPF31, NAMPT, XRCC6, GTF2H3, UPF1, TBCD, PRPF19, DDX47, PSMD1, ECD, ARPC2, RPS11, UXT, HNRNPU, TXNL4B, RPS16,
FAU, NMD3, PCBP1, SRP19, DDX18, RPL15, NSF, DHX15, PHB1, SNAP23, PHB2, BANF1, EMC3, SRSF6, PMF1, ACTB, KRTAP4-11, TMEM164, RAN, H2BC9, DYNLRB1, WDR1, ATP6V0C, POLR2A, SBNO1,
CDK7, SEC61A1, POP1, POLR2I, POLE3, VPS28, RPL37A, WDR75, POLR2C, EIF4A1, SS18L2, TCP1, RPS29, PTPN11, TAF1C, VMP1, FNTB, PRMT5, DNAJC11, TIMM10, DHPS, MCL1, DPP9, NAA15, ELOVL1,
CTDNEP1, DR1, RER1, PGD, CYB5B, SARS2, WDR25, CAD, ZBTB35, OSGEP, PSMB4, HNRNPL, DCTN4, IK, POLR3K, SAFB, ATP6V1B2, SKP2, NCAPD3, COP1, UROD, PSMB3, CHMP6, EXOSC4, SEH1L,
RUNX1, GTF3C1, HYPK, UTP4, MCM3, ATP6V0E1, DCTN5, BUB3, ITSN2, TOPBP1, AP2M1, TBCB, WEE1, NOP9, LAMTOR2, WDHD1, MBD2, TRMT6, SART3, PFN1, GNL2, SRSF2, FPGS, PKMYT1, ADRM1,
EMC2, RRN3, RPL10A, RPE, DPAGT1, ELOF1, UBE2D3, FTSJ3, EIF3I, MED21, ANAPC2, H2AC17, IARS1, ZNF574, H3C14, CEBPA, TELO2, HDAC3, SKP1, GET4, RPA1, ATP6AP2, ATP6V1G1, POLR2B, SPC25,
WDR3, KIF23, UROS, PSMD2, HJURP, COPS4, RRP7A, SNRNP35, GINS1, PSMA6, DPH3, MEPCE, URM1, SPC24, GOSR2, EXOC5, PDE4DIP, RPS3, PQBP1, IREB2, NELFB, PSMA4, SKIC8, AP1G1, ORC4,
FARSB, TUBG2, CTCF, ALG13, BRMS1, GTSE1, STN1, CNOT1, PWP2, POLD2, NDOR1, TEN1, XRCC2, SP3, U2AF1, PEDS1, MED19, H2AC7, BIRC5, YAE1, ERH, DHX38, PSMG2, SMU1, POLR1A,
PSMC3, EMC7, CCAR1, DDX56, SREBF1, RPL14, CDC23, CHORDC1, RIDA, MSMO1, NAPA, PSMD6, COPS5, SARNP, RPS24, SPDL1, CPSF3, LSG1, LYRM4, MTF1, STK11, LTO1, TBL3, ATG9A, GTF2A2,
AIRIM, UBE2L3, RAMAC, UQCRC2, UPF2, LAS1L, UBE2C, RAD51D, CSE1L, CCNA2, RPL35A, H2BC13, HSPD1, ZPR1, GUK1, POLR1F, LONP1, PGS1, CPSF4, DPH1, PRPF38A, SLU7, MYB, DAD1, TFAM,
TOX4, LSM5, CARS1, ATP2A2, HAUS8, COG3, ACTR3, MARS1, NOP58, INTS9, SLC35B1, KLHL5, RGPD6, SMC4, POLD1, ATP5F1D, NSMCE1, COQ5, GPN2, ERCC2, PPP1CB, TONSL, INTS12, DYNC1I2, BRPF1,
CHMP2A, RACGAP1, DHX33, SUPT6H, INO80, CCT3, SSU72, CFAP298, PPM1D, PDPK1, MTHFD1, MED6, EIF3D, SNUPN, ILF3, HSD17B10, MOCS3, ATP6V1A, ELP3, CENPA, TM2D1, TGS1, SDE2, MSTO1, DBR1,
SETDB1, FARSA, CKAP5, CHCHD4, NOL9, MED23, CMPK1, ARID2, PES1, POMP, UQCRC1, POLR2L, PSMA1, GLMN, RPAP1, RPS19, RPL4, RAB10, RPA3, NOPCHAP1, TRMT61A, RPA2, GEMIN6, TAMM41, JMJD1C,
TAF1B, FGFR1OP2, AURKB, STEAP3, EPN1, TTC27, RAD1, ATP13A1, GNL3, PGGT1B, MNT, CABIN1, RPL35, CBFB, NSMCE2, SNRPA1, RBM39, DDX17, GET1, GTF2IRD2B, VIRMA, TCEA1, HMGCS1, RICTOR, PTPA,
DDOST, RPLP2, HADHA, ABCF1, PGK1, KRTAP21-2, YARS2, ATR, NUP133, DEXI, EIF2B1, TOP2A, RPS4X, ATP6V1E1, TP53RK, PIK3R4, TRAPPC3, AP2S1, ARMC7, H2AZ1, FAAP100, ZC3H18, NELFA, GABPA, PRPF4,
POLE, TOP2B, MED18, SFSWAP, RAD51, SACM1L, NOL10, IMPDH2, RPS21, INTS6, SF3B4, SH3GL1, HSPA8, SCAP, TOP3A, RFC5, VPS72, SRP54, ATP5MF, TARS1, TRNT1, GTF3A, TSR2, CHD4, NDUFV1,
NOP56, WAC, TUBGCP2, DHX9, ABT1, TSR1, PRR23D1, DDX52, TMED10, INTS11, PRMT1, COPE, MYC, UMPS, MYH9, LIMS3, IPO9, VPS26A, H2BC11, ISCU, ZSWIM8, PRORP, RPL30, EFL1, KIN,
MED31, SEC14L1, SAMM50, TPI1, RPL6, PSMC6, VARS1, FBL, PTAR1, FABP4, PSMD4, SARS1, CRNKL1, PITPNB, HNRNPK, ADAT2, YARS1, RPL27, PSMD12, TRAPPC9, SPI1, LSM12, SRPK1, CCNK, CHD8,
FAAP24, UBA52, LSM10, GINS2, TAF6, DOLK, GTF2H4, CSTF3, NOB1, RBM17, NUF2, ZMYND8, USP48, MCM5, SIK3, NFYC, SMC5, RSL1D1, LCOR, NDUFAB1, RBM22, CINP, ADAM21, HUS1, TOP1MT,
VMA22, ME2, MT1E, FEN1, RIOK1, CITED2, TIPIN, GBE1, DDX6, PI4KB, MED20, TEX10, MAD2L1, IPO11, KAT7, TCF3, RPP14, PSMC2, SNRNP27, SNAPC3, RPS13, DYNC1H1, ACTR8, PDSS1, PRKAA1,
USP32, TRMT5, SLC39A4, SYNCRIP, DDX27, COPB1, GNL3L, VCP, INTS3, TAF12, LAMTOR3, GGTLC2, PPCS, MCM4, PTBP1, CENATAC, MDH2, SUPT5H, HMGB1, SLC11A2, GRPEL1, ANAPC1, ROMO1, TIMM23, YKT6,
H2AC4, CDCA8, PPP2CA, MIA2, SNF8, RB1CC1, UTP23, WDR33, MED9, TUBG1, HINFP, EIF5A, CFAP20, RFK, DDX54, RPS27L, IRF8, GMPS, MED28, TFB1M, NDUFA8, SMARCA5, PHAX, UBE2G2, WDR74,
EIF2B5, TCOF1, EEF1E1, CDC123, HGS, TM9SF2, RBBP4, IWS1, BRF1, KARS1, H2AC25, TFDP1, EIF3J, MRPL4, THOC2, SPIDR, RFC4, NOP10, EXOSC2, MRTO4, HARS1, RABGGTA, GEMIN4, RAB1A, COX5A,
MED7, WBP11, U2SURP, DHX29, MEN1, BORCS8, ALG11, CDT1, SPOUT1, ACTR6, PHF5A, NUBP2, COX11, DDX51, U2AF2, VDAC3, BPTF, NRF1, UBTF, POLR3E, KANSL3, RPL36AL, INTS2, BLTP2, CNEP1R1,
COG1, CSTF1, UTP18, CMTR2, PSMG3, HAUS3, RNMT, AIFM1, DAZAP1, ARHGAP45, NSA2, TOMM22, TANGO6, KIF18A, TUT1, TFAP4, PSMD7, PHF12, TAF6L, NCBP1, RPS5, SPRTN, TOMM40, IPPK, MIMS1,
CCDC59, PNKP, CYCS, BOP1, TBL1XR1, DERL1, TUBGCP4, EBNA1BP2, ACTR2, MTBP, RAD17, ELOVL5, POLR1B, PCID2, TSLIG1, CDS2, LCE1F, NHLRC2, NEDD1, GTF2E2, PAFAH1B1, BUB1, G2E3, DOT1L, HIPK1,
FCGR1BP, RFC2, PPP1R7, SPTSSA, HNRNPH1, MDM2, KAT2A, POLR2G, PPP2R2A, BRAP, DGCR8, DMAP1, HMOX2, GCLC, RPP21, POLR3B, MED4, L1TD1, FECH, GPS1, SAP18, ARMC1, TRAPPC1, CENPO, TERT,
PAICS, TRIAP1, DHX37, SMC3, RMP64, PSMA5, CDIN1, EIF4E, MON2, STAT5B, CD48, SUZ12, EIF1AD, CRLS1, URI1, SRSF3, ATP1B3, UBE2N, PSG2, CFB, ANAPC10, WARS1, ALYREF, RTCB, RFC3,
EXOC6, ZNG1A, RRP1, MIS12, NXF1, COPA, KDM2A, DNTTIP2, SCD, ECSIT, MCM3AP, ALG2, CPSF2, PRR13, WDR12, TNPO3, GET3, DNM2, RBM48, DARS1, MAGOH, MARCHF5, F8A3, NUTF2, EMC4,
SLC25A5, SUPT16H, TERF1, ATP5F1B, RRS1, ETNK1, CCT2, ISY1, NPM1, CHAF1A, GSPT1, ARF1, DNM1L, NOMO2, SETD1A, COX20, TGFBRAP1, THOC3, SMC6, TFB2M, EXOSC3, ORC6, TSG101, SUPT4H1, DIS3,
SPCS2, MED16, NDUFAF1, GPHRA, CENPE, USP7, UBE2T, BTAF1, PA2G4, IRS2, HSPE1, NRDE2, MAK16, H3C15, GTF2H2C, AARS2, LOC7795, EP300, RPL3, DLST, RPS2, RPL11, HMGN4, GEMIN7, RBM12B,
ARCN1, ATXN2L, FABP5, POLR3H, CDC42, FAM86B1, GEMIN2, ZNF492, YJU2, LRRC24, CDC7, TMEM230, PSMB1, RPL31, ARIH1, EXOSC1, STX5, SRP14, RNF11, SCO2, SINHCAF, ZNF823, RRP15, ACTR10, SDHAF2,
GTF2E1, POLR1G, PDS5A, ABCE1, PUF60, MED30, RRP9, KTI12, SHOC2, MAU2, MAX, ACBD7, MRPS14, CHMP7, PWP1, GPN1, ZNF622, CTNNBL1, XRN2, UBE2V1, DKC1, ORC1, ATG12, TIMM44, KPNB1,
SAMD4B, SF3B3, SYS1, INO80B, CIAPIN1, ATP6AP1, EIF3K, ZNHIT2, JADE2, POLA2, INTS1, TBCA, VEZT, TSEN15, NIPBL, SNRPF, ILF2, NUP93, ARGLU1, EXOSC6, AHCY, CCDC175, PSMA2, SUPV3L1, ZBTB44,
SIN3B, CTDP1, DONSON, RUNX2, PABPN1, HYOU1, ATP5F1C, ALG1, TXNDC15, POLR1H, UFSP2, COA7, CCT6A, MRPL17, RPS8, XAB2, SNAPC5, RECQL5, LSM2, RMI2, OGA, INTS4, LIPT2, PIK3C3, SPTLC2,
NUP88, ERCC1, MUC1, LCMT1, CENPC, COX16, MPHOSPH8, ELP6, RPS14, SMARCD1, SRSF10, YTHDC1, GAB2, DTYMK, TDO2, PRKAA2, ZNF90, CATSPERQ, TRA2B, KMT2B, COMMD6, TUBGCP5, RABGEF1, GPKOW, DICER1,
PIGY, ETF1, DENND4A, PPP2R1A, HUWE1, RBBP5, PPA2, FBXW11, POLRMT, NDUFA2, SP1, CDIPT, NEDD8, CTPS1, BAZ1B, IRF2BP1, EPRS1, BAP1, MARS2, ATP5PB, GFUS, BYSL, SIGLEC11, KRTAP5-3, C1D,
RPS23, ACTG1, ANAPC11, ATF4, CBLL1, MED12, TIMM13, PSMD14, SKA2, CCNL1, PSMD11, CHERP, ZNF559, ARMH3, YBX1, PNPT1, RPS12, RCL1, MIOS, SETD2, STRAP, CHMP4B, MTERF3, CPSF6, CS,
AFG2B, EIF5B, HAUS5, LPCAT3, CHD7, RWDD4, GEMIN8, SF3A3, AMD1, SELENOI, SRF, WNK1, HEATR1, RNF145, USP5, TMEM208, RBMXL1, POLR2E, FANCE, ANKRD49, MAPKAP1, PFDN2, UFD1, MRPL15, ZRSR2,
NUP50, HIRA, E2F5, LARS1, DMAC1, LAGE3, MVD, CEBPZ, ZNF217, OPA3, CEP350, PIGW, SNRPB, CTU2, WDR7, TXNL4A, ELF1, COG8, NCAPD2, ZNF658, GPN3, ACTL6A, DDX10, AQR, ANXA2R,
PRKAR1A, RBM15, GDI2, ELOC, MRPL55, ANAPC5, GATC, SERBP1, BCAS2, UBA2, FIP1L1, PTTG1, GTF2F1, RNPS1, TOE1, KDM5B, SF3B6, NDUFAF6, PSMC5, GPR183, ORC3, PAK1IP1, SON, SRP9, KDSR,
MARCHF6, RNFT1, RPL18A, STX18, BMS1, ABHD12, GNAQ, VPS45, STK3, ATP1A1, VPS41, VHL, GTF2H5, KAT6A, CMTR1, EAPP, NUP153, S100P, WTAP, THAP1, H3-4, ADSS2, RAD21, DLD, TARDBP,
IPO13, NCAPG2, USP39, KAT5, ATP6V1F, COG4, ELAC2, FARS2, EMC8, CENPP, EIF2S3, SMG5, RNGTT, PGAM1, AGFG1, MFAP1, IFNAR2, ISCA1, OGDH, H2AC18, RBM26, SNRPD2, H2BC7, H2AC20, FH,
CSGALNACT1, ZNF410, NUS1, NUBP1, IL18, POLR2D, CCNH, LILRA1, SMARCC1, HEATR3, DKK4, PTH2, CHCHD7, NLE1, AKR1B15, FKBPL, IBA57, RHOQ, TAF5L, PCYT2, TRRAP, LSM11, UTP25, NMT1, ZNF593,
RRM2, PSMD13, LSM7, INTS8, CCDC181, TAGLN2, ATP2B1, FBXO5, RNF4, MRPL43, DEFB129, UBAP1, DIMT1, VDAC2, SLF1, RBX1, GNL1, UQCR11, MDN1, ZNF596, ATP6V1H, MRGPRX3, ELP5, H3C13, SDAD1,
HCCS, EXOC2, ZNF7, NHP2, NKAP, URB1, FDFT1, RUMY4, UBE2V2, RARS1, EIF2B4, EFTUD2, MRPS16, NUP155, MED14, RHOA, GGTLC1, PRPF40A, NDUFA9, ZNF706, MPHOSPH10, COX17, RPN1, CAMLG, KRTAP10-8,
PAM16, MED24, CAPZB, PSMB5, FAM32A, CD4, MAT2A, USPL1, MOB4

Cells: MOLM-13 (Acute Myeloid Leukemia Cell Line)
Setup: Timecourse, 25 Days
Phenotype: cell proliferation
